Gene set: CRCGN016_MCF10A.TP53.M_24H:C17
Species: Homo sapiens
Database: Harmonizome dataset Carcinogenome Chemical Perturbation Carcinogenicity Signatures
Description: 2,4-diaminotoluene 32.98 um perturbation at 24 h in MCF10A.TP53.M (Carcinogenome)
Set type: small molecule perturbation
Association: gene-small molecule perturbation associations by differential expression of gene following small molecule perturbation
Measurement: gene expression by L1000 assay

Increased expression (38):
- EAPP (E2F associated phosphoprotein)
- SPAG4 (sperm associated antigen 4)
- AMDHD2 (amidohydrolase domain containing 2)
- COMP (cartilage oligomeric matrix protein)
- IGHMBP2 (immunoglobulin mu DNA binding protein 2)
- DCUN1D4 (defective in cullin neddylation 1 domain containing 4)
- KIF5C (kinesin family member 5C)
- FOS (Fos proto-oncogene, AP-1 transcription factor subunit)
- PRKCH (protein kinase C eta)
- TRIB1 (tribbles pseudokinase 1)
- SPTSSA (serine palmitoyltransferase small subunit A)
- ACAA1 (acetyl-CoA acyltransferase 1)
- HBA1 (hemoglobin subunit alpha 1)
- SLC25A13 (solute carrier family 25 member 13)
- PSMA6 (proteasome 20S subunit alpha 6)
- PLS1 (plastin 1)
- PECR (peroxisomal trans-2-enoyl-CoA reductase)
- CCDC85B (coiled-coil domain containing 85B)
- MYL9 (myosin light chain 9)
- MBIP (MAP3K12 binding inhibitory protein 1)
- SRP54 (signal recognition particle 54)
- CADM1 (cell adhesion molecule 1)
- TBL3 (transducin beta like 3)
- MAST2 (microtubule associated serine/threonine kinase 2)
- RALGAPA1 (Ral GTPase activating protein catalytic subunit alpha 1)
- AAMP (angio associated migratory cell protein)
- HERC6 (HECT and RLD domain containing E3 ubiquitin protein ligase family member 6)
- TPD52L2 (TPD52 like 2)
- MGMT (O-6-methylguanine-DNA methyltransferase)
- FLVCR2 (FLVCR choline and putative heme transporter 2)
- MNMIP1 (manchette microtubule inner protein 1)
- PQBP1 (polyglutamine binding protein 1)
- CD247 (CD247 molecule)
- DEFA3 (defensin alpha 3)
- ASL (argininosuccinate lyase)
- SSTR5 (somatostatin receptor 5)
- CNN1 (calponin 1)
- EIF6 (eukaryotic translation initiation factor 6)

Decreased expression (18):
- ANXA2 (annexin A2)
- ANKRD10 (ankyrin repeat domain 10)
- S100A11 (S100 calcium binding protein A11)
- MTERF3 (mitochondrial transcription termination factor 3)
- SLC7A5 (solute carrier family 7 member 5)
- KDM3A (lysine demethylase 3A)
- MSN (moesin)
- INTS8 (integrator complex subunit 8)
- IGFBP7 (insulin like growth factor binding protein 7)
- MKNK2 (MAPK interacting serine/threonine kinase 2)
- PCCB (propionyl-CoA carboxylase subunit beta)
- WASHC4 (WASH complex subunit 4)
- PLK1 (polo like kinase 1)
- PRDM4 (PR/SET domain 4)
- TIMP1 (TIMP metallopeptidase inhibitor 1)
- GNPAT (glyceronephosphate O-acyltransferase)
- RAB23 (RAB23, member RAS oncogene family)
- SSR3 (signal sequence receptor subunit 3)
